# CPC005 VCAP 6H-calyculin a-10.0

Organism: Homo sapiens
Source: Enrichr library LINCS L1000 Chem Pert
Set type: genes differentially expressed after treatment with a drug or compound
Resource: https://clue.io/

Up-regulated or higher (42):
USP22, BLK, PLCB3, FZD1, CD44, C11orf71, CCNA2, ESPL1, NUP85, CDC45, ASGR2, CCDC59, H4C4, DNAAF2, BCL7A, FGA, PWP1, BRD4, NR1I2, HLF, PPP1R17, MMP1, HOMER2, PRCP, CASP3,
HSPH1, PTPRF, G6PC2, PLXNA1, HEMK1, TBC1D31, ADGRF5, CDK1, KCNK1, FSTL3, GRIN2A, FBP1, SRSF11, IGHM, CAMK2B, SPAG7, CRYZ

Down-regulated or lower (25):
MPZL1 WWOX ITGA2B MARF1 SYTL2 ATP6V1E1 ZNF329 RTN3 NR0B1 NR0B2 NPRL3 NTRK2 CUL9 TBC1D1 CLTC FZD7 IL15 BDH2 LHCGR KDM4A AKR1C3 KPNB1 AKAP9 CD84 TM9SF1
